Methyl aminolevulinate (hydrochloride)_HS-578T
Homo sapiens, Harmonizome dataset Tahoe Therapeutics Tahoe 100M Perturbation Atlas

Methyl aminolevulinate (hydrochloride) perturbation in HS-578T cell line (Tahoe Therapeutics)

Set type: drug perturbation
Association: gene-drug perturbation associations by differential expression of gene following drug perturbation
Measurement: gene expression by RNA-seq

Increased expression (100):
IGFBP3, VEGFA, FTH1, MYH9, CADM1, ATP13A3, COL6A3, PABPC1, TRIO, KCNMA1, UBR5, BHLHE40, LOXL2, EEF2, ITGA5, ANKRD11, CAMTA1, SPOCK1, CALR, RERE, P4HB, GOLGA4, JARID2, SEC61A1, COPA,
COL5A1, KMT2C, FN1, UBA6, VMP1, HIP1, SETD5, ADAM9, CCNY, GSK3B, RABGEF1, HIVEP2, RHOA, TFG, ARF4, MARCHF6, RASA2, SREBF2, PDIA6, CHD1, PPP1R15A, ADAM17, COL7A1, PLEC, MMAB,
MATR3, TNKS, UBR4, RAB6A, PLEKHA4, WAC, SRRM2, GFPT1, CANX, GNAI3, HELZ, MRTFA, ZFAND3, PGM3, CD109, CLINT1, ATP2C1, FXR1, RNF145, TBC1D23, FOXJ3, TNS1, ITCH, PDE8A, ANXA5,
AHDC1, TMEM165, CCNL1, GARS1, RPN1, CLIC4, KHDRBS1, TSC22D2, DYRK1A, CABIN1, MYL6, SUCO, MBOAT2, RBPJ, ELP2, HIPK2, PDLIM5, AKAP12, USP3, ARRDC3, LUC7L2, TMEM41B, OGA, HYCC1, VIRMA

Decreased expression (100):
- GAPDH (glyceraldehyde-3-phosphate dehydrogenase)
- HSPA5 (heat shock protein family A (Hsp70) member 5)
- MT2A (metallothionein 2A)
- VIM (vimentin)
- COL1A2 (collagen type I alpha 2 chain)
- COL1A1 (collagen type I alpha 1 chain)
- PLOD2 (procollagen-lysine,2-oxoglutarate 5-dioxygenase 2)
- ITGA2 (integrin subunit alpha 2)
- TMSB10 (thymosin beta 10)
- SPARC (secreted protein acidic and cysteine rich)
- TGFBI (transforming growth factor beta induced)
- ASPH (aspartate beta-hydroxylase)
- MARCKS (myristoylated alanine rich protein kinase C substrate)
- NKAIN3 (sodium/potassium transporting ATPase interacting 3)
- MT1X (metallothionein 1X)
- ACTG1 (actin gamma 1)
- CXCL8 (C-X-C motif chemokine ligand 8)
- RPS8 (ribosomal protein S8)
- IL6ST (interleukin 6 cytokine family signal transducer)
- IER3 (immediate early response 3)
- ALCAM (activated leukocyte cell adhesion molecule)
- STAT1 (signal transducer and activator of transcription 1)
- STC1 (stanniocalcin 1)
- HMGA2 (high mobility group AT-hook 2)
- ZBTB20 (zinc finger and BTB domain containing 20)
- FTL (ferritin light chain)
- TPM4 (tropomyosin 4)
- LOX (lysyl oxidase)
- WWTR1 (WW domain containing transcription regulator 1)
- LDHA (lactate dehydrogenase A)
- YWHAZ (tyrosine 3-monooxygenase/tryptophan 5-monooxygenase activation protein zeta)
- LTBP1 (latent transforming growth factor beta binding protein 1)
- RPS2 (ribosomal protein S2)
- TM4SF1 (transmembrane 4 L six family member 1)
- POSTN (periostin)
- DCBLD2 (discoidin, CUB and LCCL domain containing 2)
- IGFBP7 (insulin like growth factor binding protein 7)
- HLA-B (major histocompatibility complex, class I, B)
- LIMS1 (LIM zinc finger domain containing 1)
- S100A9 (S100 calcium binding protein A9)
- TRPS1 (transcriptional repressor GATA binding 1)
- RPLP1 (ribosomal protein lateral stalk subunit P1)
- INHBA (inhibin subunit beta A)
- ZBTB38 (zinc finger and BTB domain containing 38)
- RPL30 (ribosomal protein L30)
- NDRG1 (N-myc downstream regulated 1)
- HSP90B1 (heat shock protein 90 beta family member 1)
- ANTXR2 (ANTXR cell adhesion molecule 2)
- CD44 (CD44 molecule (IN blood group))
- IFI6 (interferon alpha inducible protein 6)
- PARP14 (poly(ADP-ribose) polymerase family member 14)
- GLIS3 (GLIS family zinc finger 3)
- RPL19 (ribosomal protein L19)
- PTMA (prothymosin alpha)
- LGALS1 (galectin 1)
- S100A6 (S100 calcium binding protein A6)
- NRP1 (neuropilin 1)
- RPL8 (ribosomal protein L8)
- PSD3 (pleckstrin and Sec7 domain containing 3)
- COL6A1 (collagen type VI alpha 1 chain)
- COL3A1 (collagen type III alpha 1 chain)
- SERPINE2 (serpin family E member 2)
- SAMD9 (sterile alpha motif domain containing 9)
- S100A10 (S100 calcium binding protein A10)
- RPS6 (ribosomal protein S6)
- RPL32 (ribosomal protein L32)
- DPYD (dihydropyrimidine dehydrogenase)
- TIMP1 (TIMP metallopeptidase inhibitor 1)
- PKM (pyruvate kinase M1/2)
- VCAN (versican)
- RPLP2 (ribosomal protein lateral stalk subunit P2)
- TPT1 (tumor protein, translationally-controlled 1)
- PDE4D (phosphodiesterase 4D)
- F3 (coagulation factor III, tissue factor)
- IFIT3 (interferon induced protein with tetratricopeptide repeats 3)
- HAS2 (hyaluronan synthase 2)
- MAML2 (mastermind like transcriptional coactivator 2)
- TFPI (tissue factor pathway inhibitor)
- PGK1 (phosphoglycerate kinase 1)
- HNRNPA2B1 (heterogeneous nuclear ribonucleoprotein A2/B1)
- RPL7 (ribosomal protein L7)
- RPS13 (ribosomal protein S13)
- ECE1 (endothelin converting enzyme 1)
- RPL23 (ribosomal protein L23)
- PFN1 (profilin 1)
- SOD2 (superoxide dismutase 2)
- RPS19 (ribosomal protein S19)
- MX2 (MX dynamin like GTPase 2)
- RPL28 (ribosomal protein L28)
- SLC39A14 (solute carrier family 39 member 14)
- HSP90AA1 (heat shock protein 90 alpha family class A member 1)
- TAPBP (TAP binding protein)
- RPL34 (ribosomal protein L34)
- LAMC1 (laminin subunit gamma 1)
- UBC (ubiquitin C)
- RPL36 (ribosomal protein L36)
- DST (dystonin)
- NR3C1 (nuclear receptor subfamily 3 group C member 1)
- RPL9 (ribosomal protein L9)
- ZFPM2 (zinc finger protein, FOG family member 2)
